# CRCGN015_MCF10A.WT.HP_24H:C17

Organism: Homo sapiens
Source: Harmonizome dataset Carcinogenome Chemical Perturbation Carcinogenicity Signatures
Set type: small molecule perturbation
Association: gene-small molecule perturbation associations by differential expression of gene following small molecule perturbation
Measurement: gene expression by L1000 assay

1-nitronaphthalene 33.66 um perturbation at 24 h in MCF10A.WT.HP (Carcinogenome)

Increased expression (23):
AMDHD2 TCFL5 SLC37A4 ABCC5 IGHMBP2 IL1B CLNS1A THAP12 FPGS NARS2 SPOUT1 TOR1A DYRK3 ALG8 PDIA5 P4HTM PRMT7 CALML4 DHRS11 PKN1 NAALADL1 MGAM SLC7A9

Decreased expression (21):
ACOT9 TES SCYL3 GDF15 ALDOC MTERF3 TIMP1 PRRG1 DNAJA3 MSMO1 APOO STAMBP ARID4B ANXA2 CHIC2 RLF RAPGEF6 CAV1 SLC39A2 LRRC47 PDCD6IP
